Organism: Homo sapiens
Source: Enrichr library L1000 Kinase and GPCR Perturbations
Set type: genes differentially expressed after knockdown, knockout, mutation or overexpression of the named gene
Resource: https://clue.io/

Up-regulated or higher (300):
A4GNT, AATF, ABHD11, ADARB2, ADORA3, AGO4, AIF1, AK4, ANGEL1, ANKRD17, ANKRD27, AP3D1, ARAP1, ARFGAP3, ARHGEF12, ARL3, ATAD5, ATP1A3, ATP1B3, ATP5MC2, ATP9A, ATP9B, ATXN1, ATXN3, ATXN7L1,
BAZ1A, BEST1, BET1L, BTN2A1, C2orf42, C8A, CAMKK2, CBLB, CCT8L2, CD37, CD3G, CD40LG, CDC123, CDKL3, CDKN2D, CEBPE, CFP, CFTR, CHRNA6, CHTOP, CLMN, CLSTN1, CMKLR1, CNOT9, COMMD4,
COPZ2, COQ8A, CPEB3, CR1, CRY2, CST3, CXCL2, DAO, DCAF7, DGCR11, DHDDS, DNAAF1, DNAAF5, DNAJC16, DOK1, DTNB, DYM, DYNLL1, EBLN2, EIF2S1, EIF3E, ELF3, ELOC, ENTPD3, EP300,
ETNPPL, FAM120A, FAM3A, FAM50A, FASTK, FAT2, FGF20, FKBP14, FLNB, FOCAD, FOXD2, FOXN3, FSCN2, FTSJ1, FXR2, G3BP1, GABRA1, GAS7, GDI2, GFRA2, GKN1, GLUD1, GNB1L, GNG7, GNL3,
GOSR1, GPR65, GPSM3, GRK6, GSTM2, H6PD, HAAO, HDGFL3, HEMK2, HRH4, HSPBAP1, HUS1, IFNA1, IFT122, IGHMBP2, IL21R, IL25, IL36RN, INO80D, INTS15, ITGAM, ITIH1, KCNAB3, KCNQ1DN, KIF21B,
KIF3B, KIZ, KLK13, KLRC4, KPNB1, KRI1, KRTAP1-1, LAMC2, LCAT, LCOR, LINC02249, LOC339290, LOC647070, LPO, LTBP2, MAP2K5, MAT2A, MATK, MBL1P, MCTS1, METTL18, MIS18BP1, MITF, MLH3, MON2,
MOS, MRPL52, MTHFD2, MTREX, MX1, MXD4, MYL5, NAP1L2, NBPF10, NBR2, NCF4, NDUFV1, NF1, NFATC3, NFYC, NGLY1, NHP2, NISCH, NOL8, NOSIP, NPFF, NSUN3, NUMB, ONECUT2, OR51E2,
PABPC1, PACS2, PAICS, PAIP2B, PANK4, PCDHB17P, PCTP, PDX1, PGC, PGLYRP4, PHF8, PICK1, PIERCE1, PIK3CD, PIK3IP1, PILRA, PIM2, PIN1P1, PKIG, PLA2G5, PLA2G6, PLEKHS1, PLS1, PNMA3, PNN,
POLE, POLR2J4, POU3F1, PPP2R2D, PRSS23, RAB2A, RAB35, RAB4B, RANBP17, RB1, RBFA, RBM25, REPS2, REV1, RIN3, RINT1, RPGR, RPGRIP1, RPL11, RPL26, RPL6, RPL7, RPS15, RRAGD, RRS1,
RTF2, SAR1A, SCN10A, SEC31A, SEC61B, SECISBP2L, SEMA4F, SETD3, SETDB1, SETX, SF1, SGCD, SH2B1, SH2D3C, SIGLEC7, SIK2, SIM2, SKIC2, SLC17A9, SLC1A4, SLC22A7, SLC24A2, SLC31A1, SLC39A2, SLC4A10,
SLC9D1, SNORA21, SON, SORBS3, SRPK2, SSX5, STARD8, STEAP1B, STK25, STOML2, SUMO2, SURF1, SUSD6, TEX12, TEX28, TFCP2, TGOLN2, TIA1, TLK1, TLR5, TMED1, TMEM134, TMEM231, TMF1, TNFRSF9,
TRADD, TRAF3, TRAPPC2L, TSC22D3, TSPAN1, TTC38, TTF1, TUT1, UPF3A, UQCC1, USP22, USP32, VARS1, VSIG4, WDR59, YBX3, YTHDC1, ZFP30, ZHX2, ZNF124, ZNF37BP, ZNF518A, ZNF574, ZNF770, ZXDB

Down-regulated or lower (300):
ACHE ACTR3B ACVR2A ADAM3A ADAMTS12 AFF4 ALDH1B1 ANTXR1 AOC4P AP5Z1 AREG ARHGAP1 ARHGAP28 ARR3 ASIC3 ATG5 ATP2B3 ATP5PB ATPAF2 B3GAT3 BCAN BCL9 BMP8A BOK BPNT1
BTNL2 C1QL1 C5AR2 CABP2 CACYBP CADM4 CASP9 CASR CCDC25 CCDC33 CCDC81 CDC14A CDC25B CDC5L CDK5R2 CDX4 CERS4 CFL1 CHAF1A CHPF2 CHRND CIC CLDN11 COBLL1 COIL
COL4A3 CSRNP3 CTAGE11P CYP17A1 CYP2E1 DCLK2 DDX25 DHX16 DIAPH2-AS1 DIPK2B DKFZP434C153 DNAJC8 DPF1 DRG2 DSTNP2 DUSP2 E2F6 EDN3 ENPEP EPB42 ERBB2 ERV3-2 EXOG FAAP24 FAM76A
FBXL2 FLJ11292 FMO4 FNDC4 FOS FOXM1 FRMPD4 FSCN3 FXYD7 GADD45GIP1 GBA3 GEM GLP1R GLYAT GML GNA13 GNPDA1 GPR135 GPR20 GPR52 GSTT2 GTF3C2 GUCY1B1 H4C13 H4C4
HCRT HECW1 HEXB HNMT HOMER2 HOXA6 HOXB2 HR HSF2BP HSPA12A HSPA8 IFNA10 IFNA4 IFNA7 IGFBP2 IL1A IL33R IMPG2 INS ITGAE ITSN2 JPH2 KALRN KCNC4 KCNG1
KCNJ3 KCNJ6 KIR3DX1 KLHL1 KRT35 KRT37 LINC00474 LINC00574 LMAN1L LOC100130741 LOC145678 LOC441601 LRRN2 MAB21L2 MAP1S MAPRE3 MBNL2 MED13 MEGF8 MIR22HG MMP17 MMP24 MPZL2 MRPS31 MSH4
MT4 MTHFSD MTMR12 MTNR1A MYCT1 MYH13 MYO15A MYO5A NDUFA9 NECAP1 NFE2L1 NME7 NOP14-AS1 NPY4R NPY6RP NRAS NSD3 NTSR1 OBSL1 OPRM1 OR1A1 OR5I1 OR7E14P ORC4 ORMDL2
OSBP OTOF OTOR OTUD7B P2RY4 PAGR1 PAQR5 PBLD PBOV1 PCDHB1 PDGFB PDSS2 PFDN1 PFKFB2 PLA2G2F PLAC4 PLP2 POU6F2 PPM1G PPP1CB PPP2CA PPP4R2 PRIM2 PRKAB1 PRKN
PSG6 PSMA1 PSMB2 PSMD14 PSORS1C1 PTGER3 PTN PTPN21 PTPN22 PTPRM RAB26 RBBP8 RBBP9 RBM12B-AS1 RDH16 RFPL2 RFPL3 RGS7 RGSL1 RNF185 RPLP2 RPS12 RPS13 RPS29 RPS3A
RSU1 RTN4 RXRG S100A1 SAGE1 SCAND2P SEMA6D SEMG1 SENP7 SFSWAP SH3TC2 SLC14A2 SLC19A3 SLC27A6 SLC30A5 SLC35A1 SLC35B1 SLC5A6 SLC6A7 SMARCD1 SNCG SOWAHC SPDEF SPRY4 SPTBN4
SSTR4 STMN3 SULT1A2 SYN2 TAAR3P TAB1 TACR3 TAF5 TAF6L TARBP2 TASOR2 TAT TBC1D10B TBK1 TESPA1 TEX15 TGM4 THOP1 THRA TLX2 TMEM115 TMEM40 TNFRSF10D TNFRSF21 TNK1
TNNI3K TOPBP1 TP53AIP1 TPT1P8 TRHR TRIM3 TRIM45 TUB TUT4 UBE2B UCP1 VDAC1 VGLL3 VIPR2 VPS13A VPS13D VSIG10 WDR77 WRNIP1 XAB2 ZDHHC17 ZFR2 ZNF180 ZSCAN12 ZSCAN32

Set: HNF4G knockdown 96h HT29
